# pulmonary sarcoidosis DOID-13406 human GSE19976 sample 765

Organism: Homo sapiens
Source: Enrichr library Disease Perturbations from GEO
Set type: genes differentially expressed in disease samples or models against controls
Resource: http://www.ncbi.nlm.nih.gov/geo/

Up-regulated or higher (257):
AADAC, ABCA5, ABCA9, ACADL, ACAN, ACOXL, ACTG2, ACTN2, ADAM20P1, ADCY10P1, ADGRB3, ADGRL3, ADGRV1, ADHFE1, AGBL1, AGER, AKAP6, AMY2B, ANGPT1, ANKRD20A12P, ANKRD36B, ANO5, AOPEP, ARHGEF26, ASB5,
ATP13A4, AZGP1, BCHE, BRINP3, C6orf58, CAP2, CASQ2, CCDC146, CCDC190, CCDC81, CDC20B, CDHR3, CEACAM5, CFAP43, CFAP44, CFAP47, CFAP53, CFAP54, CFAP70, CHAD, CHIAP2, CHRM3, CLCA1, CLDN18, CLEC3A,
CLHC1, CNTN3, CNTN6, CNTNAP3, COL12A1, CPB2, CPLANE1, CRISP3, CRYAB, CTAGE8, CYP2B7P, CYP4Z1, CYTL1, DCDC1, DDX3Y, DES, DHRS9, DMD, DNAAF1, DNAH10, DNAH11, DNAH12, DNAH2, DNAH3, DNAH5,
DNAH6, DNAH7, DNAH9, DNAI1, DNAI3, DPY19L2P1, DRC1, DST, DTHD1, DYNC2H1, EDIL3, EDNRB, EFHC1, EIF1AY, ELAPOR1, ENPP1, EPB41L5, EPHA7, F11, FAM216B, FAM227A, FGFBP2, FHL1, FILIP1, FLACC1,
FLJ16734, FLJ36840, FLJ45950, FOXP2, FREM2, FRMPD2B, GALNT5, GCNT4, GPM6A, GPM6B, GYPE, H19, HAPLN1, HHIP, HSD17B13, HSD17B6, HYDIN, HYDIN2, IGSF10, KCNT2, KDM5D, KHDRBS2, KIF27, LIFR, LIMCH1,
LINC00312, LINC00472, LINC00597, LINC00965, LIPH, LMOD1, LOC100130428, LOC100131131, LOC100131581, LOC100288974, LOC100506990, LOC100508226, LRP2, LRRC36, MAP1B, MDH1B, MIR145, MIR218-1, MIR224, MIR29B2, MIR30C2, MIR570HG, MLPH, MROH9, MS4A15,
MS4A8, MTCL3, MTURN, MYH11, MYL2, MYOC, MYOCD, NBEA, NCKAP5, NEB, NECAB1, NEGR1, NEK5, NELL2, NPNT, NRG4, OR2A1, OR2A4, OR5P2, OVCH2, PACRG, PALS2, PDE1C, PDE5A, PDE8B,
PEG10, PKHD1L1, PLCB4, PLEKHH2, PLN, PPP1R3C, PRB1, PRB3, PRB4, PRH2, PRKG2, PRO2012, PRUNE2, PTBP2, PWAR6, RANBP17, RBP4, RNU5A-1, ROS1, RP1, RPL23AP32, RPS4Y1, RSPH10B, RTKN2, SCEL,
SCGB3A2, SCN1A, SERPINB11, SFTPA1, SFTPA2, SFTPB, SFTPC, SLC22A3, SLC23A1, SLC25A27, SLC6A4, SLC7A2, SLCO1A2, SLITRK3, SLITRK6, SLN, SNORA20, SNORD109A, SNORD116-14, SNORD116-20, SNORD116-21, SNORD116-22, SNORD116-24, SNORD116-29, SNORD116-9,
SNORD13, SNORD64, SORBS1, SOSTDC1, STARD9, SYNE1, SYNPO2, TAS2R31, TAS2R4, TDRD3, TFF3, TMEM212, TNNC1, TOX, TSGA10, TTLL7, TTN, TXLNGY, UGT2A2, UGT2B7, USP9Y, UTY, VEPH1, WDR93, WIF1,
ZBBX, ZDBF2, ZFY, ZNF385B, ZNF487, ZNF704, ZSCAN31

Down-regulated or lower (342):
ACOT7, ACP2, ACP5, ADAMDEC1, ADGRE2, ADGRG7, AIF1, AIM2, ALOX15B, ANKRD22, ANPEP, AOAH, APOC1, AQP9, AREG, ARHGDIB, ARPC1B, BCL2A1, BIN2, BIRC3, BPIFA1, BTK, BTLA, C1orf162, C1QA,
C1QB, C1QC, C1R, C1S, C2, C3AR1, CAPG, CASP1, CCL18, CCL19, CCL2, CCL20, CCL3, CCL4, CCL5, CCN1, CCR7, CD14, CD163, CD180, CD2, CD209, CD226, CD274, CD37,
CD3G, CD48, CD52, CD53, CD68, CD69, CD79A, CD84, CD86, CFB, CGAS, CH25H, CHI3L1, CLEC10A, CLEC4A, CLEC4E, CLEC6A, CLEC7A, COL1A2, COL3A1, COL6A3, CORO1A, COTL1, CPVL, CR1,
CSF1R, CSF2RA, CSF2RB, CST1, CSTA, CTSZ, CXCL10, CXCL11, CXCL13, CXCL16, CXCL2, CXCL9, CXCR1, CXCR2, CXCR4, CYBA, CYBB, CYP1B1, CYP24A1, CYP27A1, CYP27B1, CYSLTR2, CYTIP, DCSTAMP, DNASE1L3,
DOCK2, DOK2, EGR1, EGR2, EMILIN2, EMP3, EPSTI1, EVI2B, F13A1, F2RL2, FADS1, FADS2, FAM111B, FAM78A, FBP1, FCER1G, FCGR1CP, FCGR2A, FCGR3A, FFAR2, FGD2, FGFBP1, FGR, FOLR2, FOS,
FOSB, FPR1, FPR2, FPR3, FYB1, GBP5, GDA, GGTA1P, GMFG, GPNMB, GPR183, GPR68, GPRIN3, GRN, GSDMC, GSTM1, GZMA, GZMK, H1-5, H2BC14, HAVCR2, HBA1, HBB, HBG2, HCK,
HCLS1, HCST, HLA-DMB, HLA-DOA, HLA-DQA1, HLA-DQB1, HLA-DQB2, HLA-DRB1, HLA-DRB4, HMOX1, HSD11B1, ICAM3, IDO1, IFI30, IFITM1, IGHA1, IGHD, IGHG1, IGHG4, IGHV3-23, IGHV3-48, IGK, IGKC, IGKV3-20, IGLJ3,
IGLV6-57, IGSF6, IL10RA, IL1R2, IL2RA, IL2RG, INPP5D, IRF1, IRF8, ITGAL, ITGAM, ITGAX, ITGB2, JAK3, JUNB, KCNA3, KCNAB2, KMO, KYNU, LAPTM5, LCP1, LCP2, LGALS2, LHFPL2, LILRB1,
LINC00339, LOC285847, LOC653653, LPXN, LTF, LY86, LY96, LYN, MAN2B1, MARCHF1, MCOLN2, MCUB, MIR142, MIR147B, MIR155HG, MIR24-2, MKI67, MMD, MMP10, MMP12, MMP9, MNDA, MPEG1, MPP1, MRC1,
MS4A6A, MSMB, MUC13, MUC5B, MYO1F, MYO1G, NCF1, NCF2, NCF4, NCKAP1L, NLRC4, NPL, NR4A3, NTS, P2RY10, P2RY13, P2RY8, PARVG, PDCD1LG2, PI15, PI3, PIK3AP1, PIK3CG, PILRA, PLA2G2D,
PLA2G7, PLAU, PLBD1, PLEK, PRDM1, PSTPIP2, PTGDS, PTPRC, QPCT, RARRES1, RASSF2, RASSF4, RGS1, RGS18, RGS2, RNASE6, RND1, RNU1-28P, RRM2, RUMY1, S100A8, S100A9, SAA1, SAA2, SAA4,
SCFV, SCIMP, SELL, SELPLG, SERPINA1, SERPINA3, SERPINB3, SERPINB4, SERPINE1, SFRP4, SH2D1A, SIGLEC10, SLA, SLAMF6, SLAMF7, SLC15A3, SLC16A6, SLC1A3, SLC26A4, SLC2A6, SLC31A2, SLC7A11, SLC7A7, SLCO2B1, SNHG28,
SNX10, SOCS3, SOD2, SPI1, SPINK5, SPON1, TAGAP, TAP1, TASL, TBXAS1, TCN2, TF, TFEC, TFRC, TGFB1, TGFBI, THBS1, THBS2, THEMIS2, THY1, TIGAR, TLR8, TM6SF1, TMEM176A, TMEM45A,
TNFAIP2, TNFAIP6, TNFRSF1B, TNFRSF9, TOP2A, TRAT1, TREM1, TRPV2, TTYH3, TYMP, TYROBP, UBD, VMO1, VSIG1, XCL1, XCR1, ZFP36

Study: GSE19976
